Gene set: Coordinate Chaperone Hnrnpa1 Ddx5 GSE115442 2
Species: Homo sapiens
Database: Enrichr library RNAseq Automatic GEO Signatures Human
Study: GSE115442
Set type: genes differentially expressed between conditions of a GEO RNA-seq study

Up-regulated or higher (250):
ABHD2, AC005363.9, AC006499.7, AC092642.1, ACKR2, ACTB, AGGF1P8, AKR7A3, ALPK3, ANKFY1, APBB1, APLP2, APOL3, AQP1, ARHGAP23, ARL4C, ART4, ASPHD2, ATP1B2, ATP8A2, ATP9A, BAG3, BICD2, BIRC5, BMP10,
BOLA1, BTNL9, C17orf67, C1S, CA1, CABLES2, CAMK2A, CASP2, CASTOR2, CASTOR3P, CCDC102A, CCL2, CD3G, CD59, CD83, CD93, CGN, CHAF1A, CHST2, CLCN4, CMKLR1, CNN1, COL4A5, CR1L, CSAG4,
CTDSPL, DACT3, DMTN, DSP, DYNLL1, EHD1, ELOA, EPB42, EPOR, ERMAP, ESPNP, F2RL2, F2RL3, FAM153B, FAM168A, FAM222B, FARP2, FAXDC2, FBXO36P1, FEZ1, FOSL1, GAB3, GABRQ, GALNT10, GDF11,
GDF2, GNG8, GPLD1, GPR146, GPRC5B, GSTM3, GUCY2EP, H1-5, H2BC16P, H2BC18, H3C13, HABP4, HBE1, HSPA1A, HSPA1B, HSPA8, IDH3G, IFI6, IFIT1, IGSF1, INKA1, INSIG1, IQSEC1, JMJD6, JPT1,
JUND, KALRN, KAZN, LBH, LCN6, LIN28A, LMOD1, LPAR5, LRFN1, LRRC71, LY6G6D, LY6G6F, M6PR, MAGEC1, MAP1A, MAP3K15, MARCHF8, MCM4, MLC1, MMRN2, MOB3C, MPIG6B, MRTO4, MS4A15, MT-CO1,
MT-ND5, MTCO1P2, MTRNR2L8, MTURN, MUM1, MYL9, MYT1, NANOS1, NEFH, NES, NFATC1, NOP16, NOS1AP, NPM1P50, NRGN, NRIP3, NSD2, NT5DC2, NT5DC4, NUP214, NXF1, OR2AT2P, OR2AT4, OSBP2, PAK6,
PAQR9, PARP1P1, PI4KA, PIAS3, PLBD2, PLEKHA7, PLVAP, PLXNA4, POLE3, POLR2A, POP1, PPIF, PPP2R2C, PRDM11, PRR29, PTDSS1, PTGIR, PTGS1, PTPMT1, PVRIG, RAB3A, RASL11A, REEP2, REN, RHCE,
RHOB, RNF4, RP11-235E17.2, RP11-514P8.7, RP13-93L13.1, RPS6P25, RYR1, SAFB2, SCPEP1, SCRN1, SELENOM, SEMA7A, SERINC2, SH2D1B, SH3TC2, SHISA4, SLC17A7, SLC20A1, SLC22A4, SLC25A37, SLC36A1, SLC41A1, SLC4A1, SLC6A19, SLCO2B1,
SNAP29, SNCA, SOFU1, SPAG5, SPARC, STXBP1, SYT11, TAC3, TACC3, TAL1, TANGO2, TCEA3, TENT5B, TEX13D, TEX2, THBS1, TKTL1, TNS1, TPPP3, TPRG1L, TPST2, TPTEP1, TRIM14, TRO, TSPAN7,
TTPAL, TTYH2, TUBA4A, TUBB1, UBA7, UBAP2L, UBASH3A, UBE2L6, UBE2Z, URB1, URB2, UROS, VSIG2, VTCN1, WDR1, WDR54, WDR77, XPO6, ZBTB7A, ZCWPW1, ZDHHC14, ZFPM1, ZNF584, ZNF778, ZNFX1

Down-regulated or lower (250):
AARS1, ABCB10P4, AC004381.8, ACP6, ADCY10, AHNAK, AL031664.1, ALDH1A1, ALDH1L2, ALG1L13P, ANKFN1, ANKRD6, ANTXR2, ANXA1, ANXA3, AP001425.14, APBB2, APOL6, ARL2-SNX15, ARMC12, ARMC3, ART3, ASAH2B, ASB15, ASNS,
ASNSP1, ASS1, ASTN1, ATF3, ATP6V1E2, BCAT1, BCL2, BCL2L15, BEST1, BEX2, BIRC3, BLTP3A, BTBD8, C2orf78, CACNA2D4, CALCOCO2, CARS1, CCDC144CP, CCDC191, CCDC71L, CCPG1, CDK7, CEBPG, CES5A, CFAP161,
CH17-472G23.4, CH17-64J14.4, CKMT1B, CNOT6LP1, COL6A4P1, COLGALT2, CSTA, CTD-2207O23.12, CTD-3199J23.6, CTH, CYP2R1, DDIT3, DEPDC4, DLGAP1, DMGDH, DSE, DSG3, EDEM1, EIF1, ERMN, ETS1, ETV1, FAM107B, FAM47E-STBD1, FCGR1A,
FCGR1BP, FCGR1CP, FCGR2A, FCRLA, FERMT2, FGG, FILIP1, FKBP9P1, FMO4, FN1, FNBP1, FRG1JP, G0S2, GABRG1, GARS1, GDAP1L1, GLOD4, GPAT3, GPR85, GPT2, GPX8, GRB10, GSDME, H3C6, HDAC9,
HECW2, HES1, HNMT, HNRNPA1, HNRNPA1L2, HNRNPA1L3, HNRNPCP4, IDH1, IFRD1, IGF1, IKZF2, IL12RB2, IL20RB, IL23A, INHBE, IQCF6, IRAG1, IRF6, JDP2, KCNE1, KDM4A, KHDRBS3, KLF6, KLHL3, LAMB1,
LAPTM4A, LMO4, LRATD2, LRP11, LRRC8D, LSM8, LYPD4, MAP1B, MARCKS, MBP, MEF2B, MEIOSIN, MILR1, MORN4, MPZL3, MTHFD1L, MTHFD2, MYEF2, MYH15, MYH16, NAV2, NBR2, NCOA7, NHLH1, NIBAN1,
NPHS1, NRG4, ODAD4, OR52A5, PARP11, PAX6, PCDH12, PDCD4, PDK4, PELI2, PHGDH, PHYHD1, PLP2, PNPLA1, PPDPFL, PPIC, PPM1E, PPP1R3C, PRDM9, PRSS2, PSAT1, PSPH, PTPDC1, RGMB, RGS3,
RNF13, RP11-124L9.1, RP11-495P10.9, RP11-554D14.4, RP11-745A24.2, RSL24D1, RUBCNL, RUNDC3B, RUNX1, RUNX2, S100A11, S100P, S1PR1, SAMD13, SARS1, SCAND3, SCG2, SCML2P1, SCN4A, SEL1L3, SERPINC1, SETD7, SLAIN1, SLC12A8, SLC22A15,
SLC23A1, SLC35F3, SLC7A11, SOCS2, SPRR2D, SPTAN1, SQOR, SRP72P2, SRPX, STC2, SUN3, TAFA2, TAS2R60, TBC1D8, TBX15, TCP11L2, TDO2, TDRD5, TES, TF, THRB, THRSP, TLCD2, TM6SF1, TMEM154,
TMEM243, TNFAIP3, TNFRSF10B, TPT1, TRAK2, TRIB3, TRIM36, TSC22D3, TSG101, TSLP, TSPAN12, TUBE1, UBE2F-SCLY, ULBP1, ULBP2, UNC5B, VLDLR, WARS1, YARS1, ZNF155, ZNF311, ZNF429, ZNF502, ZNF674, ZNF736
